Set: SA-427636
Species: Homo sapiens
Database: Enrichr library LINCS L1000 Chem Pert Consensus Sigs
Set type: genes differentially expressed after treatment with a drug or compound
Resource: https://maayanlab.cloud/sigcom-lincs/#/Download

Up-regulated or higher (244):
ABCA8, ACTA1, ADA, ADAM9, ADH1B, ADIPOQ, ADIRF, AHSP, AK4, AKAP1, AKAP12, AKR1B10, ALOX15B, ANXA3, AOC3, APOA1, APOD, AQP1, AQP4, AREG, ARHGAP29, ARHGDIB, ARMCX1, ARMCX2, ARPP19,
ATF1, ATF3, ATP1A2, ATRAID, BCAP29, BET1, BEX1, BIRC3, BLVRB, C1S, C3, CA3, CARHSP1, CAV1, CAV2, CCK, CCL8, CCNB2, CD38, CD40, CD93, CDC20, CDC42, CFD, CFI,
CHI3L1, CHI3L2, CHIT1, CHRDL1, CILP, CITED2, CKS1B, CKS2, CLCA4, CLIC3, CNIH4, COL1A2, COL5A2, CPE, CPM, CRABP1, CRYAB, CSRP1, CXCL12, CYB5A, CYBRD1, CYP1B1, DAD1, DEPP1, DLGAP5,
DNTT, DUSP5, EEF1AKMT3, EFEMP1, EFNA1, ELOVL5, EMP1, EREG, ETNK1, ETV5, FABP4, FABP5, FABP7, FBLN1, FKBP1B, FMO2, G0S2, GAP43, GBP1, GFAP, GJA1, GPD1L, GPR37, GPRC5A, GPX1,
GPX3, GTPBP8, HAPLN1, HBB, HBD, HILPDA, HMMR, HOPX, ICAM1, IFITM2, IFITM3, IGF2BP3, IGLL1, IL15, IL32, IPO13, JCHAIN, JPT1, KRT7, KRT81, LAT2, LBP, LHFPL6, LMO3, LOX,
LPCAT1, LSM2, LST1, LTF, LY96, LYPLA1, LYRM4, MAGEH1, MALL, MDFIC, MDK, MED28, MET, METTL1, MGP, MICB, MMD, MME, MREG, MRPL17, MRPS16, MRPS28, MT1E, MT1F, MT1G,
MT1H, MT1HL1, MT1M, MT1X, MT2A, MYBPC1, MYH1, MYH2, MYOM2, NAMPT, NAT1, NEDD9, NKG7, NKX2-1, NNMT, NPY1R, NUP107, NUP85, NXT2, OPN3, ORMDL2, PCDH8, PDGFRL, PEG10, PLA2G2A,
PLAAT4, PLBD1, PLIN1, PLP1, PNMA2, POLR2I, POLR2L, PON3, POSTN, PPP1R1A, PPP1R3C, PPP3CB, PUDP, RAB33A, RAD23B, RBKS, RFC3, RGS20, RNF167, RPA3, RRAS2, S100A13, SC5D, SDC1, SERPINA3,
SERPINB1, SERPINB9, SERPING1, SFRP4, SFTPA2, SFTPB, SFTPD, SGCE, SLC1A1, SLC25A4, SLC2A5, SLC35E3, SLC35G2, SLC43A3, SLN, SMARCA1, SOD2, SPARCL1, SPTSSA, SRGN, STC2, STOM, TAGLN, TBC1D9, TCEA1,
THBS4, TIMP4, TM4SF1, TMEM106B, TMEM126B, TMEM135, TMEM14A, TMEM165, TNFAIP6, TP53I3, TRAM1, UCHL1, UPP1, VAMP5, VEGFA, VPREB1, VTCN1, WTAP, ZNF423

Down-regulated or lower (248):
GSS, WFDC1, SLCO4A1, TFF3, SAMHD1, ACSM3, ASRGL1, TCF7, PHF10, GDF15, CHP1, QPRT, PFKP, TENT5A, COLEC11, GLB1L2, CEMIP, RABEP2, ATP8B1, RNFT1, SLC16A6, BAZ2B, SPATS2L, ATP10B, ATP5F1E,
LONP2, RPS4Y1, MAP3K5, SLC44A4, RPS6KA5, UCP2, GREM1, GRWD1, MBNL2, HEY1, PTPRD, SATB2, EML3, CHD9, TM9SF2, RIPOR2, BTBD3, FYB1, MAST4, GSN, DEGS1, MICAL3, TATDN2, TOMM34, CTSL,
S100A2, AUTS2, SMTN, BPIFA1, EGLN3, DHFR, CYP2A6, LGR5, LSM5, CTSA, KIF5B, IFI44L, ZNF264, COL15A1, AQP3, RIPK4, NPIPB3, PAK6, ARID4B, PCP4, COL7A1, SLC25A1, PARP8, YWHAB, SRP14,
PRAME, DUSP3, CEACAM5, ABL1, AGAP1, NUSAP1, FARP1, IL4R, SYNE1, RHOB, GSR, HOXB6, PLCB4, MAP3K1, GOLGA8A, CALML3, S100A10, RPN2, GMIP, DEFB1, TYRP1, GATA6, KDM5D, FOXF1, TXN,
PID1, TBL1X, MAF, ABCG1, ZNF512B, RNF130, PBX3, CYFIP2, NR2F2, PAEP, TGFBI, AMACR, TRIM29, TMPRSS4, KIF3B, SLC11A2, RBL2, QPCT, SERINC5, TPPP3, CLDN10, SFXN3, ZNF160, DUSP10, DAB2,
HSD11B2, MFAP3L, APPBP2, HIP1R, ZCCHC14, KCTD5, PRKACB, ZEB2, NAXD, KIT, TOX3, LCN2, PERP, COG7, OCA2, THBS1, BIK, NDE1, CKB, ITGA6, CGA, ATP9A, RASA4, GNAS, RPRD2,
DPYSL3, ZNF652, CXCL1, CREB3L1, HSP90B1, SLC47A1, RNF125, ITPRID2, SLC12A2, PRUNE2, MUC16, GALNS, TRAF5, MUC5B, FCGR3B, DACH1, MICALL1, PDE3B, GPX2, TMEM131, ALDH1A2, EPCAM, MCF2L, CASP2, KLK11,
PLEC, ABCC5, SEMA5A, PDIA3, SLC27A2, ADAM28, PDZRN3, TCN1, HGF, NR2F1, LAMP5, PLA2G15, PNPLA3, ZNF586, TLR4, AOC1, KCTD12, MAP7, RUBCNL, MYCL, CALML4, CHN2, SERPINB2, WSB2, MAN2A1,
CD200, TSPAN8, THAP11, COMT, VNN1, HSPA1A, PROM1, CHD4, CDC25B, CBFB, CD84, RHOBTB1, REPS2, SPEN, MANSC1, S100P, MPDZ, IVD, SLC7A6, ATP2A3, CDH2, TIMP3, CDC45, SORL1, MEIS1,
MAPRE1, BRD2, TGFA, PBLD, KLK10, DSP, ANO1, ZBED1, SH3BP4, REG1A, COL9A3, KRT23, PNMA1, KRT2, MLXIP, SEC16A, PRKCA, EPHA3, MYH11, DCT, HNRNPL, EEIG1, SORD
